Organism: Mus musculus
Source: Enrichr library RNAseq Automatic GEO Signatures Mouse
Set type: genes differentially expressed between conditions of a GEO RNA-seq study

Up-regulated or higher (250):
5830417I10Rik Abcb1a Abracl Acsbg1 Actg1 Adam8 Adap1 Adora2a Ahnak Alcam Anxa1 Apaf1 Arhgap26 Arl4d Arsb Atp10a Atp6v1d Atp8b4 Atxn1 B4galt5 Baiap3 Batf Bcl2a1b Bhlhe40 Bspry
Ca5b Cables1 Casp3 Ccdc50 Ccl5 Ccr2 Ccr5 Cd44 Cd48 Cdc25b Chit1 Chsy1 Cobll1 Coxfa4l3 Crip1 Crtam Ctla2a Ctla2b Ctsd Ctsw Cx3cr1 Cxcr3 Cxcr6 Dapk2 Dennd4a
Dennd4c Dgkh Dnajc15 Dock5 Dusp5 E2f2 Efhd2 Endod1 Eomes Epsti1 Ern1 Errfi1 F2r Farp1 Fasl Fhip1b Fyn Gabarapl2 Galnt3 Gapdh Gas7 Gbp3 Gbp6 Gdf11 Gem
Gfod1 Ggh Gimap4 Gimap7 Glipr2 Gna15 Gng2 Gnpda1 Gnptab Gramd1b Gramd2b Gsap Gvin2 Gzmb Gzmk H2-Q10 H2-Q6 H2-Q7 Havcr2 Hdhd5 Heatr9 Hip1 Hip1r Hmgn2 Hopx
Icos Id2 Ide Ifit1bl1 Ifng Ifngr1 Il12rb1 Il12rb2 Il18r1 Il18rap Ildr1 Irak3 Itga1 Itga4 Itgal Itgax Itgb1 Klrc1 Klrk1 L1cam Lamc1 Lgals1 Lgals3 Lilrb4a Lilrb4b
Lime1 Lpxn Lrrk1 Lxn Ly6a Ly6c2 Mapre2 Med12l Ms4a4c Ms4a6b Mx1 Myo1f N4bp1 Nbeal2 Ncald Niban1 Nipal3 Nkg7 Nr4a2 Nsd2 Nsmaf Nt5e Nudt4 Oas1a Osbpl3
Padi2 Pclaf Pdcd1 Pfkp Pgam1 Pglyrp1 Phf11a Phf11b Pik3ap1 Pim1 Plaat3 Plek Pmaip1 Pogk Rpa2 Popdc2 Pou6f1 Ppm1j Ppp1r12a Ppp3cc Prc1 Prdm1 Prex1 Prf1 Prr13
Ptpn13 Ptpn22 Pttg1 Rab19 Racgap1 Rap2a Reep5 Rgs3 Rilpl2 Rpl29 Runx2 S100a10 S100a11 S100a4 S100a6 Samd3 Sdcbp2 Sema4d Serpinb6b Serpinb9 Sfn Sh2d1a Sh2d2a Slamf7 Slc25a24
Slc2a3 Slc4a7 Slco3a1 Smap1 Smpdl3b Smyd1 Sntb2 Xdh Spn St3gal6 Stx11 Sub1 Sytl2 Sytl3 Tbx21 Tigar Tpm3 Traj3 Trav10 Trav16 Trav3d-3 Trav3n-3 Trav7-4 Trav9n-4 Trbv12-1
Trbv13-1 Trbv15 Trbv16 Trbv17 Trbv29 Trbv3 Trbv4 Trbv5 Ttc39b Ttc39c Ttc7b Txn1 Txnrd1 Unc119b Usp18 Usp48 Vim Vmp1 Wdr95 Wfikkn2 Ybx3 Zbtb7b Zcchc18 Zdhhc2 Zyx

Down-regulated or lower (250):
Alpl, Ccr9, Ackr2, Syk, Ighv7-1, St8sia1, Slc43a2, Tnfaip2, Sptb, Tal1, Slc40a1, Gm3375, Slco2b1, Eef2k, Ppm1l, Mfsd2b, Carmil1, Ca2, Rps3a2, Aldh2, RP24-447D19.3, Kctd12, Sell, Gm6166, Rapgef4, Myof,
Arhgef11, Ggt5, Rasgef1b, Trf, Kit, Itgae, Slc6a19, Mef2c, Gm10709, Hcrtr2, Fcmr, Ebf1, Gm10182, Treml2, Tet1, Tspan32, St6gal1, Ighm, Trio, Cd24a, Chst15, H2-Ab1, Sh3bp5, Siglecg, Ca1,
Bcl11a, Mrc1, Pkhd1l1, Trav14d-3-dv8, Dnajc6, Cacna1e, Blvrb, Mmp16, Tdrp, Marchf1, Gm8210, Cd79a, Mturn, Gm6685, Gm11860, Blk, Wdfy4, Ccdc88a, Amigo2, H2-Aa, Fcna, Ermap, Adam23, Znrf1, Aqp1,
Lmo4, Gm12258, Pou2af1, C1qc, Ralgps2, Baz2b, Cxxc5, Xkrx, Plekha1, Fbxo17, Niban3, Trav14-1, Dntt, Nxpe2, Igha, Klf1, Cr2, Cd79b, Ms4a1, Lynx1, Nnt, Spib, Dzip1, Cnn3, Adgre1,
5031439G07Rik, Dapk1, Ighd, Gpr146, Cd207, Kcna2, Lrrc1, Ccr7, Ada, Cybb, Eng, Fcrl1, H2-DMb1, Trpm2, Scd1, Ptpn14, Sh3pxd2a, Slfn5, Wnt5b, Paqr9, Ttc3, Gm13394, Cd180, Ifngr2, Tsc22d1,
Bcl9, App, Vcam1, Klri1, Il6st, Il6ra, Dapl1, Gm43302, Nxpe4, Snn, Plekho1, Mical3, Usp6nl, Gtf2ird1, Ighv10-1, Gm13841, Plaur, Tcf4, Tpm3-rs7, Asph, Lyn, Aldh1a1, Spta1, Ccnb1ip1, Ptk2,
Gm15772, Man2a2, Cd36, Spire1, Abhd15, Abca1, Pik3ip1, Rab4a, H2-Ob, Cd19, Ephx1, Sema5b, Slc25a23, Acvr1b, Slc28a2b, Gatm, Trbv13-3, Pira2, Pax5, Fgd2, Mpeg1, Trat1, Matk, Csf1r, Slc16a10,
Cpne4, Ighj4, Ramp1, Snx30, Acp3, Pklr, Rflnb, Slc12a7, Insr, Cd83, Hcn3, Blnk, Tanc1, Atp6v0a1, Marcks, Igkv1-117, St8sia6, Filip1l, Btk, Lgmn, Dok3, Lypd6b, Tns3, Grk3, RP24-78F23.1,
RP24-229E19.1, Ampd3, Patj, Ext1, Slc16a5, AC125149.2, Zbtb18, Snx29, Rps3a3, Apoe, Adgrg3, Cd74, Sesn1, Plbd1, Cnr2, Ppfibp2, Nedd4l, Arrb1, Cd22, Pou2af2, Trdc, Gm14038, Gfi1b, Trib2, Sox4,
Scart2, Gbp11, H2-DMb2, C1qtnf12, Igfbp4, Afap1, Lmo2, H2-Eb1, Grb10, Ank1, Mtss1, Prkar2b, Chst3, Sema4b, Lrrk2, Tlcd4, Bank1, Maml3, Art4, Bcar3, Tbc1d9, Arhgap24, Ciita, Timp2

Gene list: Cd8 Lcmv Infection Wt GSE111143 1
Study: GSE111143
